# CPC020 MCF7 24H-BRD-K79390395-10.0

Organism: Homo sapiens
Source: Enrichr library LINCS L1000 Chem Pert
Set type: genes differentially expressed after treatment with a drug or compound
Resource: https://clue.io/

Up-regulated or higher (15):
PTK2B B3GALT4 APEH ALMS1 NPM1 CMAS ARL6IP1 OGFOD1 LRFN4 NR3C1 GATA1 BBIP1 YME1L1 CACNB2 MSX1

Down-regulated or lower (14):
H4C4, CCP110, ANKRD36BP2, CHD8, PPP1R14B, CACYBP, SIKE1, QTMAN, NFIB, PLXNA1, COPZ2, FGF18, ALDOB, PDE4DIP
